Organism: Homo sapiens
Source: Enrichr library HDSigDB Human 2021
Set type: gene signatures collected for Huntington's disease research
Resource: https://www.hdinhd.org/

Genes (1597):
AAAS AAMP ABCA1 ABCA5 ABCC1 ABCD3 ABHD11 ABHD13 ABHD2 ABHD8 ABL2 ACAP2 ACD ACOT13 ACSL3 ACTN1 ACTN2 ACTR1B ACVR1C ACVR2A ADAM10 ADAM17 ADAM22 ADAMTS3 ADAMTSL1
ADCY5 ADGRL2 ADGRL3 ADORA2A ADRA2A ADRA2C AEBP2 AFDN AFF1 AFF4 AGAP2 AGGF1 AGO2 AGO3 AHCTF1 AHNAK AHSA1 AIP AK1 AKAP11 AKAP5 AKAP8 AKAP9 AKR1A1 ALCAM
ALDOA ALG11 ALKBH6 AMOTL2 ANAPC5 ANK2 ANK3 ANKHD1 ANKHD1-EIF4EBP3 ANKRD12 ANKRD26 ANKRD28 ANKRD33B ANKRD63 ANKS1B ANO3 AP3S2 APC APLP2 APOE APP ARF1 ARFGEF1 ARFIP2 ARHGAP12
ARHGAP21 ARHGAP32 ARHGAP44 ARHGAP5 ARHGDIA ARHGEF12 ARHGEF4 ARID1A ARID1B ARID2 ARID5B ARK2C ARL2BP ARL5B ARL6IP4 ARL8A ARPC4 ARPC5 ARPP19 ARPP21 ARRDC3 ASB8 ASCC3 ASH1L ASTN1
ASXL2 ATAD2B ATF4 ATF6 ATF7 ATG7 ATL2 ATL3 ATP2A2 ATP2B1 ATP2B2 ATP5F1B ATP5F1C ATP5F1D ATP5PO ATP6AP2 ATP6V0A1 ATP6V0D1 ATP6V1C1 ATP6V1G2 ATP8A1 ATRN ATRNL1 ATRX ATXN1
ATXN7 ATXN7L3B AURKAIP1 AUTS2 AVPI1 B3GALT1 B3GALT5 BACH2 BAG1 BAHCC1 BAIAP2 BANF1 BAZ2B BBLN BBX BCL11A BCL11B BCL2L2 BCOR BCR BDP1 BEX3 BIRC6 BLOC1S1 BLOC1S6
BMP2K BMPR1A BMPR2 BNIP3L BPNT1 BRAF BRCC3 BRD10 BRD4 BRI3BP BRMS1L BRWD3 BSN BTBD2 BTBD6 BTBD7 C1QBP C8orf44-SGK3 CACNA1B CACNA1C CACNA1D CACNA1E CACNA1I CACNA2D1 CACNB3
CACNB4 CACNG4 CACYBP CADM2 CALM2 CALM3 CALR CAMK4 CAMTA1 CANX CAPNS1 CAPNS2 CAPRIN1 CAPZB CARF CARHSP1 CBX2 CBX5 CBX7 CCAR1 CCDC39 CCDC47 CCDC71 CCDC88A CCDC92
CCL27 CCM2 CCND2 CCNDBP1 CCNE2 CCNJ CCNO CCNT2 CCSAP CD4 CD47 CDC16 CDC5L CDIP1 CDK13 CDK16 CDK19 CDK4 CDK5 CDK7 CDKL5 CDR1 CECR2 CELF1 CELF2
CELF5 CELSR2 CELSR3 CEND1 CEP162 CEP290 CEP295 CEP350 CEP85L CFAP36 CFAP410 CFDP1 CFL1 CHCHD10 CHD1 CHD2 CHD7 CHD9 CHGB CHL1 CHRM1 CHST1 CHST15 CHTOP CIBAR1
CIRSR CKAP5 CLASP1 CLIP1 CLMN CLNS1A CLOCK CLSTN1 CLTB CLTC CMAS CMYA5 CNIH2 CNOT6 CNOT7 CNR1 CNTN1 CNTNAP5 COA6 COCH COPS6 COPS7A COPZ1 COQ5 COX5A
COX6A1 COX6B1 COX8A COXFA4 CPD CPEB2 CPEB3 CPEB4 CPLX1 CPSF6 CREB1 CREB5 CREBBP CRIPT CRTC3 CSMD1 CSMD2 CSMD3 CSPP1 CTBP1 CTDSP2 CTDSPL CTNND1 CTSB CTTNBP2
CUTA CWC15 CX3CL1 CXXC1 CYB5A CYC1 CYLD DAB1 DACH1 DAG1 DBN1 DCAF8 DCC DCLK1 DCP1A DCTN2 DCTN5 DDA1 DDIT4L DDN DDX39B DDX3X DDX3Y DDX5 DDX6
DENND1B DENND4C DESI2 DFFA DGKH DGKI DHX9 DIAPH1 DIAPH2 DICER1 DIP2B DIRAS1 DISP1 DLG1 DLG2 DLGAP2 DMWD DMXL1 DNAJA3 DNAJB14 DNAJC13 DNAJC3 DNAL1 DNM2 DNM3
DNMT3A DNPEP DOCK3 DOCK4 DOCK7 DOP1A DOT1L DPY19L4 DRD1 DSCAML1 DST DSTN DTD1 DTX3 DUS3L DUSP11 DUSP14 DUSP18 DUSP28 DYNC1H1 DYNC2I2 DYNLL2 DYNLRB1 DZANK1 ECH1
ECSIT EDF1 EDNRB EEF1G EGR1 EGR3 EID1 EIF2B2 EIF3G EIF3I EIF4A1 EIF4G2 EIF4H EIF5A EIF5AL1 EIF5B ELF2 ELK4 ELMO1 ELOB ELOVL2 ELP5 EMC4 EML2 ENAH
ENPP4 ENPP5 ENTPD1 ENTPD7 EP300 EPC1 EPC2 EPHA4 EPHA7 EPHB1 EPM2AIP1 EPN1 EPRS1 ERBIN ERC2 ERF ESD ETNK1 ETV1 ETV5 EWSR1 EZH2 FA2H FAM107A FAM135B
FAM184A FAM184B FAM76B FAM78A FAT3 FBRS FBXO32 FBXO44 FBXW5 FCHO2 FDX2 FERMT2 FEZ1 FGD4 FGF14 FGFR3 FHL1 FIBP FILIP1 FKBP1A FKBP1C FKBP3 FKBP8 FKBP9 FLRT3
FLYWCH1 FNBP1L FNDC3B FNIP1 FOXK1 FOXN2 FOXO1 FOXO3 FOXP1 FOXP2 FRAS1 FRMD4B FRRS1L FRY FRYL FUS FUT9 FYCO1 G2E3 G6PD GAB1 GABARAP GABARAPL1 GABARAPL3 GABPB2
GABRB1 GABRB3 GABRG3 GALT GAP43 GAPDH GAREM1 GARRE1 GAS7 GATAD1 GATM GDI1 GET3 GID4 GJC3 GLG1 GLI2 GLI3 GNA11 GNAI2 GNB1 GNB2 GNG10 GNG3 GOLGB1
GOLPH3 GOT1 GPAM GPD1 GPHN GPM6A GPM6B GPR146 GPR155 GPR158 GPR26 GPR6 GPR88 GPRIN3 GPX1 GRIA2 GRIA3 GRIK2 GRIN2A GRIN2B GRM3 GRM5 GSE1 GSK3A GSK3B
GSTM3 GTF2A2 GTF3C6 GUCY1A2 GUK1 GULP1 GXYLT1 H2AZ1 HABP4 HACD3 HARS1 HDAC11 HECW2 HERC1 HERC2 HHIP HIC2 HIGD2A HIGD2B HIPK4 HIVEP2 HLF HMGA1 HNRNPAB HOMER1
HOOK1 HOOK3 HP1BP3 HPCAL4 HRK HSBP1 HSCB HSD17B10 HSP90B1 HSP90B2P HSPA5 HSPBP1 HTR1B HUWE1 ID3 ID4 IDH3A IDH3B IDH3G IDS IFT27 IGF1R IGFBP5 IGFBP6 IKZF4
IL1RAP IL1RAPL1 IL33 IL6ST ILDR2 INHBA INKA2 INO80D INPPL1 ISCA1 ISCU ITGAV ITGB1 ITGB8 ITGBL1 ITPKA ITPR1 ITSN2 IVD JAM3 JARID2 JCAD JMJD1C JPH1 KALRN
KARS1 KAT2A KAT6A KAT6B KATNBL1 KBTBD11 KBTBD8 KCNA1 KCNA2 KCNA4 KCNAB1 KCNAB2 KCNB1 KCND2 KCNH1 KCNH4 KCNH5 KCNH7 KCNIP2 KCNIP3 KCNJ10 KCNJ2 KCNJ4 KCNK2 KCNMA1
KCNN3 KCNQ5 KCNV1 KCTD1 KCTD16 KDM3A KDM3B KDM5A KDM6A KDM6B KDM7A KIAA0232 KIAA1191 KIAA1549L KIDINS220 KIF26B KIF5B KIFBP KITLG KLC1 KLC2 KLF3 KLF9 KLHDC3 KLHL34
KLHL42 KLHL7 KMT2A KMT2C KMT2D KMT2E KMT5B KREMEN1 KRT9 KSR2 KTN1 KXD1 L1CAM LAMC1 LAMTOR1 LAMTOR5 LARP4 LATS1 LBH LCOR LDHA LEMD3 LGR4 LHFPL2 LIMCH1
LIN54 LINGO3 LMBRD1 LMBRD2 LMO3 LMO7 LNPEP LPGAT1 LRBA LRGUK LRIG2 LRP1 LRP1B LRP6 LRP8 LRPPRC LRRC10B LRRC27 LRRC7 LRRC8B LRRK2 LRRN2 LRRTM2 LSAMP LSM1
LSM12 LTN1 LYNX1 LYNX1-SLURP2 LYST LZTR1 LZTS3 MACF1 MAGEE1 MAL MAML1 MAN1A1 MAN1A2 MAN2A1 MAN2A2 MANEA MAP1A MAP1LC3B MAP1LC3B2 MAP2K1 MAP2K2 MAP3K1 MAP3K2 MAP4 MAP7D1
MAPK3 MARCHF6 MARCHF7 MARF1 MAT2A MATR3 MBD5 MBD6 MBNL1 MBNL2 MBP MCF2L MCRIP1 MDM2 MDN1 MEA1 MED13 MED13L MED25 MED28 MED30 MED9 MEF2A MEG8 MEIS2
MEIS3 MEIS3P1 MEIS3P2 METTL22 MFAP3 MFF MFN2 MGA MIB1 MIDEAS MIER3 MLF2 MLIP MLLT10 MLLT11 MLLT3 MMP16 MN1 MOBP MOK MORN4 MOSPD3 MPPED1 MPRIP MRFAP1
MRFAP1L1 MRPL17 MRPL30 MRPL34 MRPL37 MRPL4 MRPL40 MRPL52 MRPS21 MRTFB MT-ND5 MTCH1 MTF2 MTFR1L MTMR10 MXI1 MYCBP2 MYL12A MYL12B MYO5A MYO9A MYT1L NAA15 NAA60 NABP2
NAPA NAV2 NBAS NBDY NBEA NBEAL1 NBR1 NCAM1 NCAM2 NCAN NCAPH2 NCEH1 NCOA1 NCOA3 NCOA6 NCOR1 NCOR2 NDRG3 NDRG4 NDUFA10 NDUFA11 NDUFB10 NDUFB8 NDUFS4 NDUFS7
NDUFS8 NDUFV2 NECAB1 NECTIN3 NEDD4 NEDD4L NEFL NEGR1 NETO1 NETO2 NEXN NFASC NFAT5 NFATC3 NFIA NFIB NFIC NFIX NGEF NHSL2 NICN1 NIN NIPBL NISCH NLGN1
NOL4 NORAD NOTCH2 NPAS2 NPTX1 NR3C1 NR3C2 NR4A2 NR6A1 NRBP1 NRCAM NRGN NRN1 NRP1 NRXN3 NSD1 NSMF NT5M NTAN1 NTRK2 NTRK3 NUDT3 NUP153 NUP98 NVL
OAZ1 ONECUT2 OPA1 OPA3 OPALIN OSBPL8 OST4 OTUB1 OXSR1 P4HA1 PABPC1 PABPC3 PACRG PACS1 PAG1 PAICS PAIP2 PAIP2B PANK3 PBRM1 PBX1 PCBP2 PCDH1 PCDH11X PCDH11Y
PCDH17 PCDH7 PCDH9 PCDHB10 PCDHB11 PCDHB12 PCDHB9 PCDHGB7 PCF11 PCLO PCM1 PCNA PCNX1 PCP4L1 PCSK2 PCYOX1 PCYT2 PDE10A PDE4DIP PDE7B PDE8A PDE8B PDGFC PDHB PDIA3
PDK2 PDS5A PDS5B PDZD11 PDZD2 PEA15 PEAK1 PEG10 PEG3 PELI2 PENK PER3 PFN1 PGAP1 PGBD5 PHC3 PHF3 PHIP PHKG2 PHLDB1 PHTF2 PIGC PIGG PIGM PIK3C2A
PIK3C2B PIK3R1 PIKFYVE PIM2 PIP4P2 PITHD1 PITPNA PITPNM2 PKD1 PKM PKN2 PKNOX2 PKP4 PLAAT3 PLAG1 PLAGL2 PLCB1 PLCE1 PLCL2 PLEKHA6 PLK2 PLK5 PLP1 PLS1 PLXDC2
PLXNA2 PLXNA4 PMM1 PNCK PNKD PNO1 POFUT3 POLDIP2 POLR2F POLR2M POMP POP5 POU2F1 POU2F2 POU3F1 PPARGC1A PPARGC1B PPDPF PPFIBP2 PPM1K PPM1L PPP1CA PPP1R16B PPP1R1B PPP1R3D
PPP1R9A PPP2CB PPP2R5B PPP3CA PPP4R3A PRCC PRDX2 PRELID1 PRKAA2 PRKACA PRKAR1B PRKCA PRKCE PRKCH PROX1 PRPF40A PRPF8 PRPS1 PRR12 PRR14L PRR5L PRRC2C PSAP PSD3 PSKH1
PSMA6 PSMB2 PSMB5 PSMB6 PSMD2 PSMD3 PSMD8 PSME1 PTBP3 PTCD2 PTCH1 PTCHD1 PTER PTGES3 PTMS PTOV1 PTPA PTPN12 PTPN4 PTPRD PTPRE PTPRS PTTG1IP PUF60 PUM1
PUM2 PURA PURB PUS10 PWWP2A PXDN QKI QSER1 RAB11B RAB12 RAB1B RAB1C RAB2A RAB36 RAB3A RAB3C RAB5B RAB5C RAB6A RAB6B RAB6C RAB6D RAB7A RAB8A RABGAP1L
RABL6 RAI1 RAMP1 RAN RANBP1 RANBP2 RAPGEF2 RARB RARG RASAL2 RASGRP1 RAVER2 RB1CC1 RBBP9 RBFOX1 RBM26 RBM27 RBM3 RC3H1 RC3H2 RCAN1 RCOR1 RDX REEP3 REV1
REV3L REXO2 RFFL RFK RFX1 RFX3 RFX7 RGS17 RGS7BP RGS8 RIC1 RIC8B RICTOR RIT2 RLIM RMND5A RNF10 RNF126 RNF144A RNF150 RNF169 RNF181 RNF187 RNF208 RNF220
RNR2 RO60 ROBO1 ROBO2 ROMO1 RORA RORB RPL18A RPL36A RPL36AL RPL4 RPL6 RPL7A RPPH1 RPRML RPS15 RPS6KA3 RREB1 RRP1 RSF1 RTL8A RTL8B RTL8C RTN4RL1 RUNDC3A
RWDD1 RYR1 RYR2 RYR3 SACS SALL1 SALL3 SAMD8 SAMTOR SARS1 SATB1 SBF2 SCAI SCAMP1 SCAMP3 SCAND1 SCAPER SCD SCMH1 SCN1A SCN2A SCN3A SCN4B SCN8A SCUBE3
SDCBP SDCCAG8 SDHAF4 SDR39U1 SEC24B SECISBP2L SEL1L SELENOI SELENOM SELENOP SELENOW SEMA5A SEMA6A SEMA6D SERBP1 SERINC1 SERINC3 SERP2 SERPINI1 SERTAD4 SETBP1 SETD2 SF1 SF3B1 SFPQ
SFT2D2 SFXN3 SGK3 SGTA SH2B3 SH3BGRL3 SH3BP1 SH3GLB2 SH3RF2 SHANK3 SHARPIN SHC3 SHISA6 SHISA7 SHPRH SIAE SIK3 SIPA1L1 SIRPA SIRPB1 SIRPG SIRT2 SIRT3 SKIL SKP2
SLC16A7 SLC1A2 SLC1A3 SLC22A23 SLC24A2 SLC25A11 SLC25A19 SLC25A3 SLC25A37 SLC25A4 SLC26A2 SLC2A13 SLC30A1 SLC30A10 SLC30A7 SLC30A9 SLC35F3 SLC38A2 SLC38A4 SLC39A10 SLC44A1 SLC44A5 SLC4A10 SLC4A4 SLC4A8
SLC5A3 SLC6A1 SLC71A1 SLC7A14 SLC7A2 SLITRK2 SLITRK4 SLITRK5 SLK SMAD3 SMARCA2 SMARCA4 SMC3 SMCHD1 SMG1 SMG7 SMIM8 SNAP47 SNAPC2 SNAPIN SNRNP200 SNRNP40 SNRPN SNTB2 SNU13
SNURF SNX12 SOCS6 SOD1 SON SORBS1 SORBS2 SORL1 SORT1 SOX6 SOX8 SP1 SPARCL1 SPATA13 SPECC1 SPEN SPOCK1 SPOCK3 SPOP SPRED1 SPRY2 SPRYD3 SPTAN1 SPTB SPTBN1
SRA1 SRGAP1 SRGAP3 SRM SSR1 SSTR3 SSU72 ST18 ST8SIA3 STAG2 STARD13 STC1 STK25 STOML2 STOX2 STRBP STRN STT3A STX12 STXBP1 STXBP5L SUDS3 SULT4A1 SUMO1 SV2B
SVIL SWT1 SYAP1 SYNCRIP SYNE1 SYNPO SYNPO2 SYPL1 SYT1 SYT11 SYT14 SYT4 SYT6 SYTL5 TAB2 TAB3 TACC1 TAF15 TAF4 TANC2 TAOK1 TASOR TASOR2 TCAF1 TCF12
TCF25 TCF4 TCF7L2 TEAD1 TENM2 TENM3 TENM4 TENT2 TET1 TET2 TET3 TFE3 TGFA TGFB2 THAP4 THOP1 THRA THRB THSD7A TIAM2 TIMM8B TJP1 TLCD4 TLE5 TLN2
TM9SF2 TM9SF3 TMC7 TMEM106B TMEM121B TMEM126A TMEM131 TMEM158 TMEM167B TMEM178B TMEM183A TMEM183BP TMEM234 TMEM245 TMEM278 TMEM35A TMEM44 TMEM53 TMOD1 TMOD2 TMSB10 TMX3 TMX4 TNIK TNKS2
TNR TNRC18 TNRC6A TNRC6B TNRC6C TNS1 TOB1 TOGARAM1 TOM1L2 TONSL TP53INP1 TPBG TPGS1 TPGS2 TPM1 TPP2 TPPP3 TPRG1L TPT1 TPT1P8 TRAF3 TRANK1 TRAPPC1 TRAPPC3 TRERF1
TRIB3 TRIM25 TRIM71 TRIO TRIP12 TRMT9B TRNP1 TRO TRPM7 TRPS1 TSC22D1 TSHZ1 TSPAN13 TSPAN14 TSPOAP1 TSPYL2 TTBK2 TTC3 TTC39B TTC7B TTLL4 TTYH1 TTYH2 TUBA1A TUBA1B
TUBB TUBB2A TUBB2B TUT4 TXN TXN2 TXNDC17 UBE2B UBE2D2 UBE2M UBE2Q1 UBE2Q2 UBE2R2 UBE3A UBL4A UBL7 UBN2 UBQLN2 UBR1 UBR2 UBR3 UBR4 UBR5 UBXN2B UBXN6
UFC1 UGGT1 UGT8 UNC13C UNC5C UNC79 UNC80 UQCR10 UQCRC1 USF3 USP2 USP24 USP32 USP53 USP6 USP9X USP9Y UTRN UTY VAMP2 VAMP3 VAPA VAPB VCPIP1 VDAC1
VEGFA VEGFB VIRMA VLDLR VPS13A VPS13B VPS13C VPS13D VPS29 VPS37B VPS41 VPS4A WASF2 WASL WBP2 WDFY3 WDR45 WDR83OS WIPF1 WIPF3 WIPI2 WNK1 WNT7A WSB2 WWC1
WWTR1 XKR4 XKR6 XPR1 XRN1 XRN2 YAF2 YARS1 YEATS2 YLPM1 YOD1 YPEL2 YPEL3 YTHDF3 YWHAB YWHAE YWHAG YWHAH ZBTB10 ZBTB18 ZBTB20 ZBTB34 ZBTB37 ZBTB38 ZBTB41
ZBTB44 ZBTB7A ZC3H12C ZC3H13 ZC3H6 ZC3HAV1L ZCCHC14 ZCCHC24 ZDBF2 ZDHHC17 ZDHHC20 ZDHHC21 ZEB2 ZFHX2 ZFHX3 ZFHX4 ZFP36 ZFP36L2 ZFP41 ZHX2 ZKSCAN8 ZMIZ1 ZNF236 ZNF281 ZNF292
ZNF318 ZNF362 ZNF414 ZNF451 ZNF462 ZNF483 ZNF532 ZNF638 ZNF644 ZNF652 ZNF704 ZNF804A ZNF831 ZNF878 ZNHIT1 ZNRF3 ZSWIM5 ZSWIM6 ZWINT ZXDC ZYG11B ZZEF1

Set: Genes Changed In Striatal Cholinergic Interneurons Of HdhQ111 Vs HdhQ20 PMID32681824
Study: PMID:32681824
